# BC-52-WF67_1uM

Organism: Homo sapiens
Source: Harmonizome dataset NIBR DRUG-seq U2OS MoA Box Gene Expression Profiles
Set type: drug perturbation
Association: gene-drug perturbation associations by differential expression of gene following drug perturbation
Measurement: gene expression by RNA-seq

Dose=1uM, Proglumide, CCK2 (CCKB/Gastrin) Antagonists targeting CCKBR (Novartis, 4922)

Increased expression (16):
SERTAD1 MYL2 RPS28 RPS18 MTHFD1 VAPA RPL37 RPS16 SELENOW MYL6 CHMP1A RPL35 RRP9 PSMD12 CLCNKA C1orf122

Decreased expression (9):
DLL3, HMGCR, INCENP, SMG1, KRABD4, NEDD8, EFCAB14, STMN1, APOBEC3B

Link: https://pubchem.ncbi.nlm.nih.gov/compound/4922
